Gene list: DNLZ
Species: Homo sapiens
Database: Harmonizome dataset CM4AI KOLF21J CRISPRi Gene Perturbation Atlas
Description: DNL-type zinc finger.  (NCBI Entrez Gene Database, 728489)
Set type: gene perturbation
Association: gene-gene perturbation associations by differential expression of gene A following perturbation of gene B
Measurement: gene expression by RNA-seq

Increased expression (231):
ATP13A4, SLC16A11, NXPH3, PGAM4, CD160, PDIA2, OR2B6, OR2B2, NCF2, PEAR1, CSTL1, BSND, SLC46A3, NTRK1, FOXL1, MYT1L, HLF, HRH1, INHBB, SELPLG, NR1H4, SCGN, DUXB, KCNJ4, PAX3,
TTLL8, DLX4, SOWAHB, NPIPA8, OR5V1, HEPHL1, HLA-DRB5, JCHAIN, MYL3, MYL2, RPS6KA4, NLRP10, EPHX4, ADAM33, OLIG2, FNDC7, RSPO1, GYPB, ADAD2, RFPL3, PTGER2, ZNF550, ITIH6, RPS21-DT, SMIM41,
NECTIN4, ST6GALNAC1, HBG2, GPR35, SPEM1, PPIAL4H, RD3, ASB11, SLC2A9, TMEM275, SMIM40, NOTCH2NLB, H4C15, MINDY4B, CIBAR2, H2BW2, CFAP206, DEFB131B, CABCOCO1, KASH5, CFAP119, MYZAP, ABCC12, GJD2, SH3TC1,
TFEC, S1PR5, OLAH, VSX2, CFAP99, C1orf87, PTPRQ, OAS2, CCR1, PTCHD3, BDKRB1, PCP4L1, OR51M1, F3, ARL14EPL, PCMTD1, PRG4, GPR83, LRRC73, OPN5, PCDHA7, ABCA4, CYBB, PLA2G4E, KRT13,
DYTN, ALAS2, MBOAT4, DAPL1, PCDHGB5, PCDHGB2, CMTM2, GNG8, TBC1D26, LHX2, USO1, FZD1, PGR, KIF4B, NOBOX, PPP1R14C, LY9, TSPYL6, RBM25, ISL2, ZGLP1, SIAH3, FBXO40, TF, PTPN20,
KLK6, NUPR1, FOXE3, ABCG8, GPR12, HCRT, KLHL6, NT5DC4, F2RL2, SLC6A13, ANKRD53, ITLN1, CAPSL, SERTM1, IFITM10, IL37, GPR17, ERVV-1, KCNA5, GGN, LPA, TMCC1, CEND1, BCO1, NPR3,
DHRS9, SMPD1, SMCO3, TLDC2, CFP, GAD1, MYNN, MROH2A, TRPM5, AGBL4, EFCAB12, PHACTR3, TRPM8, TGM5, CLCA4, AQP10, PADI4, DAND5, TEX36, FAIM2, HINFP, CR1, SERPINI2, EEF1AKMT2, DUSP26,
HFM1, GGNBP2, ZW10, TFAP4, MAFK, ATP6V1C2, RAB1A, WDR6, MCF2L, IARS2, ELFN2, SPON2, ZC3H11A, CYP2C8, GALNT1, TULP1, ZNF761, NCBP2, NETO2, KRCC1, FAN1, SYT13, MAP3K2, SH3KBP1, CD2BP2,
RIC1, BMPR2, WDR33, TSC22D4, ST6GALNAC4, METTL9, DKK2, ATP5ME, DELE1, FSD1L, ENOX2, PLEKHA3, RORA, L3MBTL1, STRN3, SLX4, NEIL2, CPSF4, SLC39A13, COBL, TEP1, PGRMC2, PRR14, ACSM3, CEL,
NHLH1, MYH2, FNDC11, PTGDR, FAM149A, PCDHB4

Decreased expression (100):
- LMBR1L (limb development membrane protein 1 like)
- RHOB (ras homolog family member B)
- ELMOD1 (ELMO domain containing 1)
- UTP6 (UTP6 small subunit processome component)
- PTGDS (prostaglandin D2 synthase)
- QRICH2 (glutamine rich 2)
- TGFBR3 (transforming growth factor beta receptor 3)
- SAC3D1 (SAC3 domain containing 1)
- MOB3B (MOB kinase activator 3B)
- ARRB2 (arrestin beta 2)
- CSF1 (colony stimulating factor 1)
- ERO1B (endoplasmic reticulum oxidoreductase 1 beta)
- XXYLT1 (xyloside xylosyltransferase 1)
- AVP (arginine vasopressin)
- PODNL1 (podocan like 1)
- SLC22A8 (solute carrier family 22 member 8)
- IMPG2 (interphotoreceptor matrix proteoglycan 2)
- SPAG6 (sperm associated antigen 6)
- GPR37L1 (G protein-coupled receptor 37 like 1)
- GRIN2C (glutamate ionotropic receptor NMDA type subunit 2C)
- B3GNT4 (UDP-GlcNAc:betaGal beta-1,3-N-acetylglucosaminyltransferase 4)
- PHYHIPL (phytanoyl-CoA 2-hydroxylase interacting protein like)
- ANKRD34A (ankyrin repeat domain 34A)
- BMP8B (bone morphogenetic protein 8b)
- SERPINE1 (serpin family E member 1)
- SLC22A1 (solute carrier family 22 member 1)
- UCN (urocortin)
- SPMIP2 (sperm microtubule inner protein 2)
- IRF8 (interferon regulatory factor 8)
- PCDHA13 (protocadherin alpha 13)
- ARG1 (arginase 1)
- RAD51AP2 (RAD51 associated protein 2)
- CYP2C19 (cytochrome P450 family 2 subfamily C member 19)
- ENTPD3 (ectonucleoside triphosphate diphosphohydrolase 3)
- CD52 (CD52 molecule)
- NUDT2 (nudix hydrolase 2)
- PIK3IP1 (phosphoinositide-3-kinase interacting protein 1)
- TMEM150C (transmembrane protein 150C)
- KXD1 (KxDL motif containing 1)
- HHIPL1 (HHIP like 1)
- EARS2 (glutamyl-tRNA synthetase 2, mitochondrial)
- DIAPH3 (diaphanous related formin 3)
- MESP2 (mesoderm posterior bHLH transcription factor 2)
- KCNJ11 (potassium inwardly rectifying channel subfamily J member 11)
- CCDC192 (coiled-coil domain containing 192)
- ZNF444 (zinc finger protein 444)
- SNRNP40 (small nuclear ribonucleoprotein U5 subunit 40)
- XG (Xg glycoprotein (Xg blood group))
- GGCT (gamma-glutamylcyclotransferase)
- STOML2 (stomatin like 2)
- SHOX (SHOX homeobox)
- PDE1A (phosphodiesterase 1A)
- OSBPL11 (oxysterol binding protein like 11)
- SRSF2 (serine and arginine rich splicing factor 2)
- CPOX (coproporphyrinogen oxidase)
- DPPA4 (developmental pluripotency associated 4)
- SNRNP70 (small nuclear ribonucleoprotein U1 subunit 70)
- IQCC (IQ motif containing C)
- DHFR2 (dihydrofolate reductase 2)
- MARK1 (microtubule affinity regulating kinase 1)
- DMC1 (DNA meiotic recombinase 1)
- DNAH1 (dynein axonemal heavy chain 1)
- OR2A7 (olfactory receptor family 2 subfamily A member 7)
- NDUFB8 (NADH:ubiquinone oxidoreductase subunit B8)
- HSD17B3 (hydroxysteroid 17-beta dehydrogenase 3)
- C11orf68 (chromosome 11 open reading frame 68)
- BPNT1 (3'(2'), 5'-bisphosphate nucleotidase 1)
- ATXN1 (ataxin 1)
- TSPO (translocator protein)
- KCP (kielin cysteine rich BMP regulator)
- NDUFAF3 (NADH:ubiquinone oxidoreductase complex assembly factor 3)
- PRR5 (proline rich 5)
- ISCA1 (iron-sulfur cluster assembly 1)
- ZNF774 (zinc finger protein 774)
- PRKG2 (protein kinase cGMP-dependent 2)
- G6PC3 (glucose-6-phosphatase catalytic subunit 3)
- MATK (megakaryocyte-associated tyrosine kinase)
- UBQLN2 (ubiquilin 2)
- PASK (PAS domain containing serine/threonine kinase)
- UCHL3 (ubiquitin C-terminal hydrolase L3)
- BTF3L4 (basic transcription factor 3 like 4)
- SFN (stratifin)
- IL11RA (interleukin 11 receptor subunit alpha)
- PROKR2 (prokineticin receptor 2)
- FSTL4 (follistatin like 4)
- YTHDF3 (YTH N6-methyladenosine RNA binding protein F3)
- ZNF486 (zinc finger protein 486)
- DAPK3 (death associated protein kinase 3)
- SLC5A6 (solute carrier family 5 member 6)
- SULT1A1 (sulfotransferase family 1A member 1)
- PPP1R8 (protein phosphatase 1 regulatory subunit 8)
- UFC1 (ubiquitin-fold modifier conjugating enzyme 1)
- NCDN (neurochondrin)
- TRAF7 (TNF receptor associated factor 7)
- RBMS3 (RNA binding motif single stranded interacting protein 3)
- YWHAE (tyrosine 3-monooxygenase/tryptophan 5-monooxygenase activation protein epsilon)
- ATP1A3 (ATPase Na+/K+ transporting subunit alpha 3)
- SPG7 (SPG7 matrix AAA peptidase subunit, paraplegin)
- HARS2 (histidyl-tRNA synthetase 2, mitochondrial)
- ZNF92 (zinc finger protein 92)
